Organism: Homo sapiens
Source: Harmonizome dataset LINCS L1000 CMAP Signatures of Differentially Expressed Genes for Small Molecules
Set type: small molecule perturbation
Association: gene-small molecule associations by differential expression of gene following small molecule perturbation
Measurement: gene expression by L1000 assay

Increased expression (60):
- 1060P11.3
- ACKR3 (atypical chemokine receptor 3)
- ADM (adrenomedullin)
- AKR1B10 (aldo-keto reductase family 1 member B10)
- ALDH1A3 (aldehyde dehydrogenase 1 family member A3)
- ANKRD10 (ankyrin repeat domain 10)
- AP3D1 (adaptor related protein complex 3 subunit delta 1)
- CCND2 (cyclin D2)
- CD47 (CD47 molecule)
- CD55 (CD55 molecule (Cromer blood group))
- CDH3 (cadherin 3)
- CDKN1A (cyclin dependent kinase inhibitor 1A)
- CTSE (cathepsin E)
- CXCL11 (C-X-C motif chemokine ligand 11)
- DHRS2 (dehydrogenase/reductase 2)
- EMP1 (epithelial membrane protein 1)
- FBN2 (fibrillin 2)
- FGFR1 (fibroblast growth factor receptor 1)
- FOLR1 (folate receptor alpha)
- FOSL1 (FOS like 1, AP-1 transcription factor subunit)
- GAA (alpha glucosidase)
- GFUS (GDP-L-fucose synthase)
- GOLT1B (golgi transport 1B)
- HBB (hemoglobin subunit beta)
- HMOX1 (heme oxygenase 1)
- HOPX (HOP homeobox)
- IER5 (immediate early response 5)
- IFNGR1 (interferon gamma receptor 1)
- IL32 (interleukin 32)
- KLF4 (KLF transcription factor 4)
- KRT18 (keratin 18)
- KRT7 (keratin 7)
- MAP7 (microtubule associated protein 7)
- MGLL (monoglyceride lipase)
- MICAL2 (microtubule associated monooxygenase, calponin and LIM domain containing 2)
- MIR22HG (MIR22 host gene)
- MMP7 (matrix metallopeptidase 7)
- POR (cytochrome p450 oxidoreductase)
- RAB11FIP1 (RAB11 family interacting protein 1)
- RBP1 (retinol binding protein 1)
- RFX5 (regulatory factor X5)
- SAT1 (spermidine/spermine N1-acetyltransferase 1)
- SERTAD2 (SERTA domain containing 2)
- SESN1 (sestrin 1)
- SLC12A7 (solute carrier family 12 member 7)
- SPATA20 (spermatogenesis associated 20)
- SPINK2 (serine peptidase inhibitor Kazal type 2)
- STK38L (serine/threonine kinase 38 like)
- TBX3 (T-box transcription factor 3)
- TGM2 (transglutaminase 2)
- TM4SF1 (transmembrane 4 L six family member 1)
- TNFAIP2 (TNF alpha induced protein 2)
- TPD52 (tumor protein D52)
- TRDV3 (T cell receptor delta variable 3)
- TSKU (tsukushi, small leucine rich proteoglycan)
- UBE2H (ubiquitin conjugating enzyme E2 H)
- XIST (X inactive specific transcript)
- YBX3 (Y-box binding protein 3)
- ZFAND5 (zinc finger AN1-type containing 5)
- ZNF91 (zinc finger protein 91)

Decreased expression (126):
- CSE1L (chromosome segregation 1 like)
- HMGB1 (high mobility group box 1)
- FN1 (fibronectin 1)
- FOXM1 (forkhead box M1)
- CPOX (coproporphyrinogen oxidase)
- RRM2 (ribonucleotide reductase regulatory subunit M2)
- GALC (galactosylceramidase)
- PTTG1 (PTTG1 regulator of sister chromatid separation, securin)
- CEP55 (centrosomal protein 55)
- NCAPH (non-SMC condensin I complex subunit H)
- C14orf132 (chromosome 14 open reading frame 132)
- LAPTM4B (lysosomal protein transmembrane 4 beta)
- COL5A1 (collagen type V alpha 1 chain)
- ENPP2 (ectonucleotide pyrophosphatase/phosphodiesterase 2)
- H2AZ2 (H2A.Z variant histone 2)
- HMMR (hyaluronan mediated motility receptor)
- S100A6 (S100 calcium binding protein A6)
- DCN (decorin)
- CXCL12 (C-X-C motif chemokine ligand 12)
- CENPA (centromere protein A)
- JPT1 (Jupiter microtubule associated homolog 1)
- PRIM1 (DNA primase subunit 1)
- AURKA (aurora kinase A)
- COL1A2 (collagen type I alpha 2 chain)
- KIF15 (kinesin family member 15)
- BIRC5 (baculoviral IAP repeat containing 5)
- RDX (radixin)
- HMGN2 (high mobility group nucleosomal binding domain 2)
- KIF20A (kinesin family member 20A)
- PCM1 (pericentriolar material 1)
- CCNB2 (cyclin B2)
- RANBP1 (RAN binding protein 1)
- GINS2 (GINS complex subunit 2)
- CCNA2 (cyclin A2)
- H2AX (H2A.X variant histone)
- H4C3 (H4 clustered histone 3)
- MMP9 (matrix metallopeptidase 9)
- TACC3 (transforming acidic coiled-coil containing protein 3)
- NUSAP1 (nucleolar and spindle associated protein 1)
- KIF4A (kinesin family member 4A)
- TPX2 (TPX2 microtubule nucleation factor)
- MCM4 (minichromosome maintenance complex component 4)
- COL3A1 (collagen type III alpha 1 chain)
- MCM5 (minichromosome maintenance complex component 5)
- SORL1 (sortilin related receptor 1)
- RPA3 (replication protein A3)
- CDCA4 (cell division cycle associated 4)
- LMNB1 (lamin B1)
- MKI67 (marker of proliferation Ki-67)
- MCM7 (minichromosome maintenance complex component 7)
- UBE2C (ubiquitin conjugating enzyme E2 C)
- PLK1 (polo like kinase 1)
- CENPU (centromere protein U)
- YKT6 (YKT6 vesicular SNARE protein)
- PLSCR4 (phospholipid scramblase 4)
- SCGB2A1 (secretoglobin family 2A member 1)
- KLHL7 (kelch like family member 7)
- PTMA (prothymosin alpha)
- TUBB (tubulin beta class I)
- BRCA1 (BRCA1 DNA repair associated)
- BUB1 (BUB1 mitotic checkpoint serine/threonine kinase)
- IDH2 (isocitrate dehydrogenase (NADP(+)) 2)
- LTF (lactotransferrin)
- CCNF (cyclin F)
- PAFAH1B3 (platelet activating factor acetylhydrolase 1b catalytic subunit 3)
- DLGAP5 (DLG associated protein 5)
- ATP5MC2 (ATP synthase membrane subunit c locus 2)
- PRC1 (protein regulator of cytokinesis 1)
- SCGB1D2 (secretoglobin family 1D member 2)
- H2AZ1 (H2A.Z variant histone 1)
- PCNA (proliferating cell nuclear antigen)
- GSTZ1 (glutathione S-transferase zeta 1)
- PARP2 (poly(ADP-ribose) polymerase 2)
- TMSB15A (thymosin beta 15A)
- NCAPG2 (non-SMC condensin II complex subunit G2)
- CDC20 (cell division cycle 20)
- HNMT (histamine N-methyltransferase)
- CARHSP1 (calcium regulated heat stable protein 1)
- ZWINT (ZW10 interacting kinetochore protein)
- DEK (DEK proto-oncogene)
- NAT1 (N-acetyltransferase 1)
- EZH2 (enhancer of zeste 2 polycomb repressive complex 2 subunit)
- HMGB3 (high mobility group box 3)
- HJURP (Holliday junction recognition protein)
- TOP2A (DNA topoisomerase II alpha)
- CDCA3 (cell division cycle associated 3)
- SMC4 (structural maintenance of chromosomes 4)
- ANP32E (acidic nuclear phosphoprotein 32 family member E)
- PBK (PDZ binding kinase)
- COL5A2 (collagen type V alpha 2 chain)
- OLFML2B (olfactomedin like 2B)
- ADI1 (acireductone dioxygenase 1)
- CBR3 (carbonyl reductase 3)
- IGLV2-23 (immunoglobulin lambda variable 2-23)
- TRMT5 (tRNA methyltransferase 5)
- ANP32B (acidic nuclear phosphoprotein 32 family member B)
- IGHM (immunoglobulin heavy constant mu)
- FEN1 (flap structure-specific endonuclease 1)
- CDK1 (cyclin dependent kinase 1)
- GTSE1 (G2 and S-phase expressed 1)
- GRAMD1C (GRAM domain containing 1C)
- CENPF (centromere protein F)
- TMPO (thymopoietin)
- HMGB2 (high mobility group box 2)
- JADE2 (jade family PHD finger 2)
- CHI3L1 (chitinase 3 like 1)
- IL1RAP (interleukin 1 receptor accessory protein)
- KMO (kynurenine 3-monooxygenase)
- CENPN (centromere protein N)
- FANCI (FA complementation group I)
- STMN1 (stathmin 1)
- TYMS (thymidylate synthetase)
- MCM2 (minichromosome maintenance complex component 2)
- DNAJC9 (DnaJ heat shock protein family (Hsp40) member C9)
- ATAD2 (ATPase family AAA domain containing 2)
- NEK2 (NIMA related kinase 2)
- DTL (denticleless E3 ubiquitin protein ligase adapter)
- PCLAF (PCNA clamp associated factor)
- LUM (lumican)
- RFC4 (replication factor C subunit 4)
- RRM1 (ribonucleotide reductase catalytic subunit M1)
- MELK (maternal embryonic leucine zipper kinase)
- HPRT1 (hypoxanthine phosphoribosyltransferase 1)
- CKS1B (CDC28 protein kinase regulatory subunit 1B)
- LSM2 (LSM2 homolog, U6 small nuclear RNA and mRNA degradation associated)
- EFEMP1 (EGF-like fibulin extracellular matrix protein 1)

Gene list: BRD-K64800655_PHA-793887_MCF7_24_h_3.33_um
